Organism: Homo sapiens
Source: Harmonizome dataset CM4AI KOLF21J CRISPRi Gene Perturbation Atlas
Set type: gene perturbation
Association: gene-gene perturbation associations by differential expression of gene A following perturbation of gene B
Measurement: gene expression by RNA-seq

Increased expression (381):
HHIPL1, MAPT, SCART1, CRB3, SPDYE18, NFIC, WASHC3, BICDL2, UNC93A, KIFC3, PLAC1, PLSCR4, HENMT1, GDA, MCMDC2, SNED1, SEMA3G, RPP40, GPATCH11, CEP131, PMFBP1, MEIOB, NAP1L5, GPR183, C1orf53,
INSYN1, MATN4, KLK1, DACT2, BTBD18, SYT4, TFAP2E, INSYN2B, OR56A4, UTF1, TMEM266, GRK3, RAPGEF6, SLC25A48, CYB561D1, CCDC144A, SOX10, DUSP10, TOMM20L, GUCA1A, IQCJ, CEP104, CHRNG, TSGA13, C7orf25,
EGFLAM, CYTIP, CFAP74, ABCC2, CRYAB, SPINK2, COL7A1, RSPH6A, MYT1L, KLHL34, MUC6, KLHL35, DGAT2L6, B3GALT2, SKOR2, TTPA, OR6A2, CRIP2, F2, DPPA5, KYNU, LRRIQ1, GNRHR, MISP, LRRC61,
GPRIN1, NAA11, IL2RB, MPZ, CHD3, PGBD4, ASGR1, RLN1, SH3RF2, TJP3, FAM3A, TMEM198, SLC15A2, SMIM10L2B, FAM90A1, COL16A1, MEI1, ASB16, RSPO3, EML3, GABRA2, TGFB2, SERF1B, D2HGDH, PCDH9,
TDRD7, RDH12, REM2, SLC67A1, SMIM36, PHETA1, NIBAN3, PDE4C, OTOA, FAM13C, GPR34, STX19, SMLR1, PRH1-TAS2R14, LASP1NB, COMMD3, XKRX, RASD1, SPATA24, LMTK1, HTR3A, INKA1, CFAP119, APP-DT, TNS1-AS1,
PRRT1B, TMT1B, H2BC8, DYNLT2, H2BC26, FYB2, C2orf92, CFAP90, GSG1L2, TMEM225B, TENT5D, FNDC11, GBA1, CCDC163, CRACDL, LAMA4, TRPA1, ZSWIM3, BBS9, INO80B, CCDC13, MBD5, PCDHB16, PCDHB12, WDR31,
PGLYRP1, PRB4, POMC, LRFN1, PCDHA5, GABRB2, TM6SF1, SPDYE6, TAS2R31, MEX3B, HAPLN1, DLK1, GDF6, LRRC70, TOE1, MGLL, STARD8, FAM217B, VCX3B, RNF103, RGS21, SLC10A1, FAM186B, ARHGEF33, RUNX3,
SH3TC2, SCIMP, ZNF570, KBTBD12, KCNC1, MAP3K19, CDHR1, FAM50B, ETNPPL, LZTR1, PHYHIP, LYG1, TCTN2, KLF4, ZNF628, PCDHGA6, FAM209A, GABRR1, HSD17B3, CDH12, AKNAD1, TRADD, HPD, PCYOX1L, EFCAB8,
PCDHGB2, PCDHGB7, TMEM74B, BMX, C17orf107, CAV3, KRT15, GABRE, INSC, MATN1, LETM2, UBAP1L, RNF112, VILL, ABCG2, SEMG1, TMEM132E, GFI1B, SEC14L5, PCDH19, C3orf62, NYX, CFAP126, PAH, CD247,
LYPD3, SLC22A31, AOAH, SLC25A31, SLC25A35, GJC3, NICN1, LIF, MAP10, SHANK1, CASQ1, SPATA12, NMBR, SCD5, PLAC8, SVOP, FSHR, GALNS, SLC31A2, ZEB1, DENND1C, ALS2CL, SSC5D, MOB3C, FGR,
RRP8, ACSBG2, NT5DC4, EPHA8, RIPPLY3, SLC4A3, IGSF5, ITGB4, LRRC27, POPDC2, PIK3R6, KIF12, ZNF566, ELMOD1, LTBR, SLC5A5, ZNF536, PPFIBP2, KRTAP13-4, ARMCX5, PPEF1, SETD7, NUTM2E, TOMM40L, SEC31B,
SGMS2, CD101, TMEM81, FAM171B, ZNF774, GNMT, CBR3, CYP7B1, MED8, TMEM45B, ZNF296, IFI27, DGAT2, IL23A, NR4A2, SERPIND1, DIABLO, MCF2, NOS2, RUFY4, NTSR1, HBEGF, MYL3, SH2D3C, GMPPA,
ZKSCAN7, SLC22A9, SERTM1, MFSD6L, PAOX, GNG8, WFDC8, ELN, SPARC, FAN1, ZFX, THEMIS2, HESX1, DNM2, C1orf216, SBNO2, GDF15, TAS2R20, CLPX, SPOCK3, TMEM143, EFNA3, AIRIM, AIG1, KLHDC4,
CMTM3, ERCC4, MAP3K4, CACNB1, PBXIP1, PIGH, RMC1, ZNF878, MINDY3, MTERF2, SLC1A3, RTN2, FIZ1, SPDYE10, PIAS2, TMEM87A, AFG2A, LARP1, KHDC1, ADAM10, RASGRF2, DDX17, PHRF1, ZNF749, CAMK2G,
AATF, CENPA, KDM7A, RNF216, ZNF239, ZC3H10, FGF2, PCNX2, SMARCA1, SHPRH, PBDC1, LRRFIP1, NOS1AP, ZBTB38, LHFPL6, JAM3, EPCAM, HDAC4, GSTZ1, DIPK2A, MYH10, PDLIM7, WWC2, ASAP3, PPM1H,
PUM2, COPG2, NCOA3, FAM120A, CACNG8, SMAD6

Decreased expression (213):
PRSS12, DNAJB9, TLCD4, ZBTB9, SHFL, IRS4, SDHD, CACNG5, GPR137B, NCF2, LRCH4, BOLA2B, DDIT4L, APBA3, KIAA0513, ZNF747, DDX60, KRABD3, C2orf15, GREB1L, MYCT1, SEPSECS, PODNL1, FXYD7, DEF6,
MYO1H, ARL4D, HYAL1, DNAH7, FRRS1, METTL24, FOXO4, ZNF613, PDGFB, NXT2, ARID5A, PRSS3, CHST3, FKBP2, MRI1, KIAA0040, CEMIP2, PLCD3, THRA, PCNX3, FHIP2B, INMT, KICS2, BCL6, TLCD3B,
GDPGP1, MPDU1, SEC14L4, CYP46A1, LOC730098, BTG2, SLC12A1, RBM43, APH1B, HMGCL, H1-0, HECA, FN3KRP, SNX32, TXNDC11, TNFRSF1A, MSANTD7, WRNIP1, IFNGR2, THSD7A, TRIM33, CHMP1A, GMEB2, TKT, RSF1,
CTSA, ADPGK, C6orf120, PHC2, SNAP29, PARD6B, RNF40, CHID1, RANBP6, MTARC1, SPNS1, FBXO2, ATP1B3, DGUOK, GPR173, PRKAR1B, ZSWIM7, LAMC1, TUBGCP4, CAMK2N1, CHST10, BRD3OS, MYOZ3, LRWD1, PBLD,
C1orf198, DMAP1, PITPNM1, ITPRIPL2, ZBTB40, STK16, RBP7, DCUN1D3, SCO2, ACAP1, RPL11, EXOC5, GSPT1, GFUS, SOCS7, ISCA2, NUDT16, ANXA3, RTN4, PARP4, EPB41L4A, MTPN, RBMX, EID1, HDHD2,
OPN3, CIPC, MTRFR, MVB12B, TRPM4, CHMP5, HPDL, ATRNL1, SLC2A10, DCPH1, RFX1, MCUR1, AGPAT3, BCAT2, SIK3, CD24, SLC1A4, SIX5, ZNF860, CHRM5, IGHMBP2, LIPT1, RCCD1, USP51, KIF24,
EVA1B, FMR1, HGSNAT, UPK3BL1, KRTCAP2, FOXD3, DAPK1, CLUH, MRM3, PPP1R16B, ACD, TM7SF2, ATP6V0B, FAM53B, SLCO3A1, ARHGEF11, RPL30, C1orf52, GOLGA7, TRAF3IP2, PHKA2, TESMIN, KIF1C, DUSP6, GPC5,
COQ9, ARHGEF5, PLAAT1, FAHD1, GRM1, ZNF691, PGCKA1, ZDHHC24, RNF6, SCRIB, TRAF6, CATSPERE, SAP130, UNC5C, CNTROB, OMG, KLF16, ZNF865, CALB2, HMOX2, ATG9A, PAQR7, DEDD2, SHISA4, TUBB4A,
NBPF1, TMEM132A, PIDD1, LACTB, SLC35A1, IPO8, TRIB2, CEP85, POU5F1, IRF2BP2, GNL1, CSK, SPSB4

Gene set: CCDC12
coiled-coil domain containing 12.  (NCBI Entrez Gene Database, 151903)
